Rimonabant (Hydrochloride)_LS 180
Homo sapiens, Harmonizome dataset Tahoe Therapeutics Tahoe 100M Perturbation Atlas

Rimonabant (Hydrochloride) perturbation in LS 180 cell line (Tahoe Therapeutics)

Set type: drug perturbation
Association: gene-drug perturbation associations by differential expression of gene following drug perturbation
Measurement: gene expression by RNA-seq

Increased expression (100):
- HSPA5 (heat shock protein family A (Hsp70) member 5)
- HSP90B1 (heat shock protein 90 beta family member 1)
- EREG (epiregulin)
- PTMA (prothymosin alpha)
- HSP90AB1 (heat shock protein 90 alpha family class B member 1)
- GAPDH (glyceraldehyde-3-phosphate dehydrogenase)
- MDM2 (MDM2 proto-oncogene)
- RNF145 (ring finger protein 145)
- EEF2 (eukaryotic translation elongation factor 2)
- VEGFA (vascular endothelial growth factor A)
- FAM13A (family with sequence similarity 13 member A)
- GOLGA4 (golgin A4)
- KDM3A (lysine demethylase 3A)
- TNFRSF10B (TNF receptor superfamily member 10b)
- EPCAM (epithelial cell adhesion molecule)
- GFPT1 (glutamine--fructose-6-phosphate transaminase 1)
- NPM1 (nucleophosmin 1)
- RBM39 (RNA binding motif protein 39)
- EIF1 (eukaryotic translation initiation factor 1)
- FTH1 (ferritin heavy chain 1)
- OGA (O-GlcNAcase)
- KRT18 (keratin 18)
- WAC (WW domain containing adaptor with coiled-coil)
- CALR (calreticulin)
- ANKRD11 (ankyrin repeat domain 11)
- GARS1 (glycyl-tRNA synthetase 1)
- RAB3GAP1 (RAB3 GTPase activating protein catalytic subunit 1)
- HSPD1 (heat shock protein family D (Hsp60) member 1)
- ZFAND3 (zinc finger AN1-type containing 3)
- RNF43 (ring finger protein 43)
- LDHA (lactate dehydrogenase A)
- PABPC1 (poly(A) binding protein cytoplasmic 1)
- KIF5B (kinesin family member 5B)
- KMT2E (lysine methyltransferase 2E (inactive))
- RBPJ (recombination signal binding protein for immunoglobulin kappa J region)
- MATR3 (matrin 3)
- DDIT4 (DNA damage inducible transcript 4)
- COPA (coat protein complex I subunit alpha)
- RAB1A (RAB1A, member RAS oncogene family)
- MED13L (mediator complex subunit 13L)
- RPS3 (ribosomal protein S3)
- TXNIP (thioredoxin interacting protein)
- TMSB4X (thymosin beta 4 X-linked)
- PPP2R2A (protein phosphatase 2 regulatory subunit Balpha)
- GDF15 (growth differentiation factor 15)
- UBC (ubiquitin C)
- RPL4 (ribosomal protein L4)
- P4HA1 (prolyl 4-hydroxylase subunit alpha 1)
- PGK1 (phosphoglycerate kinase 1)
- ZFC3H1 (zinc finger C3H1-type containing)
- YTHDC1 (YTH N6-methyladenosine RNA binding protein C1)
- KLF5 (KLF transcription factor 5)
- RPLP0 (ribosomal protein lateral stalk subunit P0)
- ATF4 (activating transcription factor 4)
- TFG (trafficking from ER to golgi regulator)
- MARCHF6 (membrane associated ring-CH-type finger 6)
- WDR45B (WD repeat domain 45B)
- RPL3 (ribosomal protein L3)
- DSCAM (DS cell adhesion molecule)
- SLC25A36 (solute carrier family 25 member 36)
- TNKS (tankyrase)
- BHLHE40 (basic helix-loop-helix family member e40)
- TAF1D (TATA-box binding protein associated factor, RNA polymerase I subunit D)
- PNISR (PNN interacting serine and arginine rich protein)
- RPL17-C18orf32 (RPL17-C18orf32 readthrough)
- S100P (S100 calcium binding protein P)
- NCKAP1 (NCK associated protein 1)
- RPL12 (ribosomal protein L12)
- CANX (calnexin)
- TM9SF3 (transmembrane 9 superfamily member 3)
- TRA2A (transformer 2 alpha homolog)
- DERA (deoxyribose-phosphate aldolase)
- PDIA6 (protein disulfide isomerase family A member 6)
- SRRM2 (serine/arginine repetitive matrix 2)
- NAMPT (nicotinamide phosphoribosyltransferase)
- RPL26 (ribosomal protein L26)
- HELZ (helicase with zinc finger)
- HSPA9 (heat shock protein family A (Hsp70) member 9)
- YME1L1 (YME1 like 1 ATPase)
- MBNL2 (muscleblind like splicing regulator 2)
- NUP58 (nucleoporin 58)
- H1-0 (H1.0 linker histone)
- NEK7 (NIMA related kinase 7)
- RLF (RLF zinc finger)
- PRRC2C (proline rich coiled-coil 2C)
- RPL7 (ribosomal protein L7)
- HNRNPH1 (heterogeneous nuclear ribonucleoprotein H1)
- RPL13A (ribosomal protein L13a)
- ANXA2 (annexin A2)
- YBX1 (Y-box binding protein 1)
- ARID4B (AT-rich interaction domain 4B)
- FUBP1 (far upstream element binding protein 1)
- SRRM1 (serine and arginine repetitive matrix 1)
- CTNNB1 (catenin beta 1)
- CSDE1 (cold shock domain containing E1)
- USP3 (ubiquitin specific peptidase 3)
- TCEA1 (transcription elongation factor A1)
- MON2 (MON2 regulator of endosome-to-Golgi trafficking)
- ERO1A (endoplasmic reticulum oxidoreductase 1 alpha)
- RAD21 (RAD21 cohesin complex component)

Decreased expression (100):
- NPSR1 (neuropeptide S receptor 1)
- CD55 (CD55 molecule (Cromer blood group))
- NALF1 (NALCN channel auxiliary factor 1)
- MYO1E (myosin IE)
- GMDS (GDP-mannose 4,6-dehydratase)
- GRIN2B (glutamate ionotropic receptor NMDA type subunit 2B)
- ALCAM (activated leukocyte cell adhesion molecule)
- ANTXR2 (ANTXR cell adhesion molecule 2)
- PTPRK (protein tyrosine phosphatase receptor type K)
- GREB1L (GREB1 like retinoic acid receptor coactivator)
- VCL (vinculin)
- AGAP1 (ArfGAP with GTPase domain, ankyrin repeat and PH domain 1)
- CEMIP (cell migration inducing hyaluronidase 1)
- FLNB (filamin B)
- PDE4D (phosphodiesterase 4D)
- SLC12A2 (solute carrier family 12 member 2)
- PSD3 (pleckstrin and Sec7 domain containing 3)
- PITPNC1 (phosphatidylinositol transfer protein cytoplasmic 1)
- ATP1B1 (ATPase Na+/K+ transporting subunit beta 1)
- RNF217 (ring finger protein 217)
- FHIT (fragile histidine triad diadenosine triphosphatase)
- ACTG1 (actin gamma 1)
- MAML3 (mastermind like transcriptional coactivator 3)
- CCSER1 (coiled-coil serine rich protein 1)
- LAMA4 (laminin subunit alpha 4)
- PDLIM5 (PDZ and LIM domain 5)
- EGFR (epidermal growth factor receptor)
- SLC35F3 (solute carrier family 35 member F3)
- SMYD3 (SET and MYND domain containing 3)
- EXT1 (exostosin glycosyltransferase 1)
- RAD51B (RAD51 paralog B)
- IMMP2L (inner mitochondrial membrane peptidase subunit 2)
- SAMD5 (sterile alpha motif domain containing 5)
- ITGA6 (integrin subunit alpha 6)
- MUC5AC (mucin 5AC, oligomeric mucus/gel-forming)
- ONECUT3 (one cut homeobox 3)
- ASPH (aspartate beta-hydroxylase)
- LPP (LIM domain containing preferred translocation partner in lipoma)
- SVIL (supervillin)
- PATJ (PATJ crumbs cell polarity complex component)
- PPP3CA (protein phosphatase 3 catalytic subunit alpha)
- PHLDA1 (pleckstrin homology like domain family A member 1)
- BCAT1 (branched chain amino acid transaminase 1)
- ZBTB20 (zinc finger and BTB domain containing 20)
- PARD3B (par-3 family cell polarity regulator beta)
- CADPS (calcium dependent secretion activator)
- SH3D19 (SH3 domain containing 19)
- DIAPH2 (diaphanous related formin 2)
- B4GALNT3 (beta-1,4-N-acetyl-galactosaminyltransferase 3)
- FOXP1 (forkhead box P1)
- SLCO1B3-SLCO1B7 (SLCO1B3-SLCO1B7 readthrough)
- ITGA2 (integrin subunit alpha 2)
- MBNL1 (muscleblind like splicing regulator 1)
- PTPRB (protein tyrosine phosphatase receptor type B)
- CEACAM5 (CEA cell adhesion molecule 5)
- PARD3 (par-3 family cell polarity regulator)
- AKAP13 (A-kinase anchoring protein 13)
- ACTN4 (actinin alpha 4)
- POTEF (POTE ankyrin domain family member F)
- ST3GAL1 (ST3 beta-galactoside alpha-2,3-sialyltransferase 1)
- CUX1 (cut like homeobox 1)
- BACE2 (beta-secretase 2)
- TMSB10 (thymosin beta 10)
- KDM4C (lysine demethylase 4C)
- FAT1 (FAT atypical cadherin 1)
- MUC5B (mucin 5B, oligomeric mucus/gel-forming)
- ZSWIM6 (zinc finger SWIM-type containing 6)
- LMO7 (LIM domain 7)
- DENND1A (DENN domain containing 1A)
- MECOM (MDS1 and EVI1 complex locus)
- LSAMP (limbic system associated membrane protein)
- PMEPA1 (prostate transmembrane protein, androgen induced 1)
- MUC17 (mucin 17, cell surface associated)
- TRAPPC9 (trafficking protein particle complex subunit 9)
- FRMD5 (FERM domain containing 5)
- RIN2 (Ras and Rab interactor 2)
- SLC2A1 (solute carrier family 2 member 1)
- CCDC91 (coiled-coil domain containing 91)
- EHBP1 (EH domain binding protein 1)
- CALB1 (calbindin 1)
- GLS2 (glutaminase 2)
- SOX4 (SRY-box transcription factor 4)
- MYH14 (myosin heavy chain 14)
- NAB1 (NGFI-A binding protein 1)
- NPAS2 (neuronal PAS domain protein 2)
- LOC102724023 (glutamine amidotransferase class 1 domain containing 3B)
- PRG2 (proteoglycan 2, pro eosinophil major basic protein)
- LRCH1 (leucine rich repeats and calponin homology domain containing 1)
- LIMCH1 (LIM and calponin homology domains 1)
- MUC6 (mucin 6, oligomeric mucus/gel-forming (gene/pseudogene))
- CMIP (c-Maf inducing protein)
- CNKSR3 (CNKSR family member 3)
- DLGAP1 (DLG associated protein 1)
- RABGAP1L (RAB GTPase activating protein 1 like)
- FBXO11 (F-box protein 11)
- ABR (ABR activator of RhoGEF and GTPase)
- IGF1R (insulin like growth factor 1 receptor)
- MPRIP (myosin phosphatase Rho interacting protein)
- SYNE2 (spectrin repeat containing nuclear envelope protein 2)
- FUT8 (fucosyltransferase 8)
